Gene set: CPC001 HA1E 24H-cdk2/5 inhibitor-10.0
Species: Homo sapiens
Database: Enrichr library LINCS L1000 Chem Pert
Set type: genes differentially expressed after treatment with a drug or compound
Resource: https://clue.io/

Up-regulated or higher (54):
ANK1 APMAP ATP6V0E1 CDC14B CEP76 CERK CHRNA5 COPS8 CPD CTNNAL1 CTSE CXCL2 CYP2E1 DNAJB4 EIF2B3 ENPP1 FERMT2 FSD1 GBE1 GFUS IER3 IGF1R IL16 IMPG1 IREB2
ITGB1BP1 KCNK15 KCNS3 KDM4A MYO1F NR4A2 PARM1 PAX4 PCLAF PLCE1 PPBP PRKG1 PRPF18 PTMA PTPN21 RBKS RNF167 SERPINA6 SIGLEC8 SNX11 SPICE1 TAPBPL TCP10L TJAP1 TNFRSF9
UBR7 USP6NL XPNPEP1 YME1L1

Down-regulated or lower (68):
- ABCF3 (ATP binding cassette subfamily F member 3)
- ABHD5 (abhydrolase domain containing 5, lysophosphatidic acid acyltransferase)
- ACRV1 (acrosomal vesicle protein 1)
- ADD3 (adducin 3)
- ADRB1 (adrenoceptor beta 1)
- AKR1C1 (aldo-keto reductase family 1 member C1)
- ANXA11 (annexin A11)
- ARFIP2 (ARF interacting protein 2)
- ATXN7L1 (ataxin 7 like 1)
- B4GALT7 (beta-1,4-galactosyltransferase 7)
- B9D2 (B9 domain containing 2)
- BABAM2 (BRISC and BRCA1 A complex member 2)
- BIRC3 (baculoviral IAP repeat containing 3)
- BPESC1 (blepharophimosis, epicanthus inversus and ptosis candidate 1)
- BTC (betacellulin)
- CD53 (CD53 molecule)
- CD55 (CD55 molecule (Cromer blood group))
- CEP135 (centrosomal protein 135)
- CFLAR (CASP8 and FADD like apoptosis regulator)
- CLDN7 (claudin 7)
- CLEC16A (C-type lectin domain containing 16A)
- COL8A1 (collagen type VIII alpha 1 chain)
- COLGALT2 (collagen beta(1-O)galactosyltransferase 2)
- CRHR1 (corticotropin releasing hormone receptor 1)
- CRHR2 (corticotropin releasing hormone receptor 2)
- DHRS12 (dehydrogenase/reductase 12)
- DHRS2 (dehydrogenase/reductase 2)
- DLC1 (DLC1 Rho GTPase activating protein)
- DLEC1 (DLEC1 cilia and flagella associated protein)
- DPYD (dihydropyrimidine dehydrogenase)
- DSCR4 (Down syndrome critical region 4)
- ELAVL4 (ELAV like RNA binding protein 4)
- EPB41L1 (erythrocyte membrane protein band 4.1 like 1)
- EPB41L3 (erythrocyte membrane protein band 4.1 like 3)
- ESS2 (ess-2 spliceosome associated protein)
- EVA1B (eva-1 homolog B)
- FAM120A (family with sequence similarity 120 member A)
- FAM131B (family with sequence similarity 131 member B)
- FGFR2 (fibroblast growth factor receptor 2)
- FNDC4 (fibronectin type III domain containing 4)
- GLO1 (glyoxalase I)
- GULP1 (GULP PTB domain containing engulfment adaptor 1)
- H2AX (H2A.X variant histone)
- HHEX (hematopoietically expressed homeobox)
- HLF (HLF transcription factor, PAR bZIP family member)
- HLTF (helicase like transcription factor)
- IGL (immunoglobulin lambda locus)
- NTRK2 (neurotrophic receptor tyrosine kinase 2)
- PKLR (pyruvate kinase L/R)
- PLXNA1 (plexin A1)
- PRB1 (proline rich protein BstNI subfamily 1)
- PSMC6 (proteasome 26S subunit, ATPase 6)
- PTGS1 (prostaglandin-endoperoxide synthase 1)
- PTK2B (protein tyrosine kinase 2 beta)
- PTPN21 (protein tyrosine phosphatase non-receptor type 21)
- PVR (PVR cell adhesion molecule)
- PVRIG (PVR related immunoglobulin domain containing)
- RFPL2 (ret finger protein like 2)
- RGS5 (regulator of G protein signaling 5)
- RPL18 (ribosomal protein L18)
- RRN3 (RNA polymerase I transcription factor RRN3)
- SIRT5 (sirtuin 5)
- SLC3A2 (solute carrier family 3 member 2)
- SOX11 (SRY-box transcription factor 11)
- SSTR3 (somatostatin receptor 3)
- TACC2 (transforming acidic coiled-coil containing protein 2)
- TOR1A (torsin family 1 member A)
- WDR26 (WD repeat domain 26)
